Organism: Homo sapiens
Source: Harmonizome dataset Tahoe Therapeutics Tahoe 100M Perturbation Atlas
Set type: drug perturbation
Association: gene-drug perturbation associations by differential expression of gene following drug perturbation
Measurement: gene expression by RNA-seq

Increased expression (97):
- HSP90AB1 (heat shock protein 90 alpha family class B member 1)
- KMT2E (lysine methyltransferase 2E (inactive))
- RPS6 (ribosomal protein S6)
- LUC7L3 (LUC7 like 3 pre-mRNA splicing factor)
- PGK1 (phosphoglycerate kinase 1)
- HSP90B1 (heat shock protein 90 beta family member 1)
- GOLGA4 (golgin A4)
- RBPJ (recombination signal binding protein for immunoglobulin kappa J region)
- ACSL3 (acyl-CoA synthetase long chain family member 3)
- ARID4B (AT-rich interaction domain 4B)
- EZR (ezrin)
- CTNNB1 (catenin beta 1)
- DYRK1A (dual specificity tyrosine phosphorylation regulated kinase 1A)
- SCD (stearoyl-CoA desaturase)
- FMN1 (formin 1)
- EPS8 (EGFR pathway substrate 8, signaling adaptor)
- FRMD5 (FERM domain containing 5)
- HSP90AA1 (heat shock protein 90 alpha family class A member 1)
- ANXA2 (annexin A2)
- USP34 (ubiquitin specific peptidase 34)
- PTK2 (protein tyrosine kinase 2)
- RNF145 (ring finger protein 145)
- ENO1 (enolase 1)
- FTL (ferritin light chain)
- MSI2 (musashi RNA binding protein 2)
- NAMPT (nicotinamide phosphoribosyltransferase)
- RUNX1 (RUNX family transcription factor 1)
- IGF2 (insulin like growth factor 2)
- ZNF292 (zinc finger protein 292)
- MTDH (metadherin)
- SPTBN1 (spectrin beta, non-erythrocytic 1)
- FNIP1 (folliculin interacting protein 1)
- DCBLD2 (discoidin, CUB and LCCL domain containing 2)
- HSPD1 (heat shock protein family D (Hsp60) member 1)
- MARCHF6 (membrane associated ring-CH-type finger 6)
- GNAS (GNAS complex locus)
- SETD2 (SET domain containing 2, histone lysine methyltransferase)
- AKAP12 (A-kinase anchoring protein 12)
- MKLN1 (muskelin 1)
- P4HA1 (prolyl 4-hydroxylase subunit alpha 1)
- SYT1 (synaptotagmin 1)
- MAGI2 (membrane associated guanylate kinase, WW and PDZ domain containing 2)
- ANKRD12 (ankyrin repeat domain 12)
- UBR5 (ubiquitin protein ligase E3 component n-recognin 5)
- HERC4 (HECT and RLD domain containing E3 ubiquitin protein ligase 4)
- BIRC6 (baculoviral IAP repeat containing 6)
- PPP6R3 (protein phosphatase 6 regulatory subunit 3)
- DSCAM (DS cell adhesion molecule)
- TPD52 (tumor protein D52)
- RBM39 (RNA binding motif protein 39)
- PRRC2C (proline rich coiled-coil 2C)
- ZNF638 (zinc finger protein 638)
- FNDC3B (fibronectin type III domain containing 3B)
- GNPDA1 (glucosamine-6-phosphate deaminase 1)
- ETNK1 (ethanolamine kinase 1)
- MT2A (metallothionein 2A)
- AKAP9 (A-kinase anchoring protein 9)
- TRIO (trio Rho guanine nucleotide exchange factor)
- NBAS (NBAS subunit of NRZ tethering complex)
- PABPC1 (poly(A) binding protein cytoplasmic 1)
- DLG1 (discs large MAGUK scaffold protein 1)
- PIK3C2A (phosphatidylinositol-4-phosphate 3-kinase catalytic subunit type 2 alpha)
- RBM25 (RNA binding motif protein 25)
- RERE (arginine-glutamic acid dipeptide repeats)
- MMAB (metabolism of cobalamin associated B)
- EIF3H (eukaryotic translation initiation factor 3 subunit H)
- EEF2 (eukaryotic translation elongation factor 2)
- HSPA5 (heat shock protein family A (Hsp70) member 5)
- RABGAP1L (RAB GTPase activating protein 1 like)
- RAB3GAP1 (RAB3 GTPase activating protein catalytic subunit 1)
- HELZ (helicase with zinc finger)
- ITGB1 (integrin subunit beta 1)
- JMJD1C (jumonji domain containing 1C)
- ELL2 (elongation factor for RNA polymerase II 2)
- MEF2A (myocyte enhancer factor 2A)
- TPT1 (tumor protein, translationally-controlled 1)
- ACTG1 (actin gamma 1)
- APP (amyloid beta precursor protein)
- RABGEF1 (RAB guanine nucleotide exchange factor 1)
- PTMA (prothymosin alpha)
- CARD16 (caspase recruitment domain family member 16)
- PUM2 (pumilio RNA binding family member 2)
- TENM3 (teneurin transmembrane protein 3)
- OGA (O-GlcNAcase)
- GLG1 (golgi glycoprotein 1)
- ZSWIM6 (zinc finger SWIM-type containing 6)
- MBD5 (methyl-CpG binding domain protein 5)
- KMT2C (lysine methyltransferase 2C)
- PRELID2 (PRELI domain containing 2)
- RICTOR (RPTOR independent companion of MTOR complex 2)
- ERO1A (endoplasmic reticulum oxidoreductase 1 alpha)
- SMAD3 (SMAD family member 3)
- ARIH1 (ariadne RBR E3 ubiquitin protein ligase 1)
- HNRNPC (heterogeneous nuclear ribonucleoprotein C)
- SEMA3A (semaphorin 3A)
- LRRFIP1 (LRR binding FLII interacting protein 1)
- CUX1 (cut like homeobox 1)

Decreased expression (93):
- PDE4D (phosphodiesterase 4D)
- EFNA5 (ephrin A5)
- PDE10A (phosphodiesterase 10A)
- RORA (RAR related orphan receptor A)
- NKD1 (NKD inhibitor of Wnt signaling pathway 1)
- PSD3 (pleckstrin and Sec7 domain containing 3)
- ASPH (aspartate beta-hydroxylase)
- GPC6 (glypican 6)
- FN1 (fibronectin 1)
- GRIK1 (glutamate ionotropic receptor kainate type subunit 1)
- PITPNC1 (phosphatidylinositol transfer protein cytoplasmic 1)
- MYO1E (myosin IE)
- PCBP3 (poly(rC) binding protein 3)
- SGIP1 (SH3GL interacting endocytic adaptor 1)
- VCL (vinculin)
- EGFR (epidermal growth factor receptor)
- CDH13 (cadherin 13)
- PRKCA (protein kinase C alpha)
- IMMP2L (inner mitochondrial membrane peptidase subunit 2)
- PTPRM (protein tyrosine phosphatase receptor type M)
- ATXN1 (ataxin 1)
- CD55 (CD55 molecule (Cromer blood group))
- NPAS2 (neuronal PAS domain protein 2)
- SMYD3 (SET and MYND domain containing 3)
- AGAP1 (ArfGAP with GTPase domain, ankyrin repeat and PH domain 1)
- DST (dystonin)
- NFAT5 (nuclear factor of activated T cells 5)
- NHSL1 (NHS like 1)
- NSMCE2 (NSE2 SUMO ligase component of SMC5/6 complex)
- PTPRN2 (protein tyrosine phosphatase receptor type N2)
- SETD5 (SET domain containing 5)
- ROBO1 (roundabout guidance receptor 1)
- FLNB (filamin B)
- FNDC3A (fibronectin type III domain containing 3A)
- NALF1 (NALCN channel auxiliary factor 1)
- ASH1L (ASH1 like histone lysine methyltransferase)
- GRB10 (growth factor receptor bound protein 10)
- MYOF (myoferlin)
- PTPN12 (protein tyrosine phosphatase non-receptor type 12)
- ROBO2 (roundabout guidance receptor 2)
- PLCB1 (phospholipase C beta 1)
- BABAM2 (BRISC and BRCA1 A complex member 2)
- GMDS (GDP-mannose 4,6-dehydratase)
- RAD51B (RAD51 paralog B)
- STAG2 (STAG2 cohesin complex component)
- HUWE1 (HECT, UBA and WWE domain containing E3 ubiquitin protein ligase 1)
- NUFIP2 (nuclear FMR1 interacting protein 2)
- BPTF (bromodomain PHD finger transcription factor)
- NCOR1 (nuclear receptor corepressor 1)
- FAM13A (family with sequence similarity 13 member A)
- MAML2 (mastermind like transcriptional coactivator 2)
- TTC3 (tetratricopeptide repeat domain 3)
- NAV2 (neuron navigator 2)
- SND1 (staphylococcal nuclease and tudor domain containing 1)
- MBNL2 (muscleblind like splicing regulator 2)
- MAML3 (mastermind like transcriptional coactivator 3)
- NIPBL (NIPBL cohesin loading factor)
- EGR1 (early growth response 1)
- CMIP (c-Maf inducing protein)
- CDH11 (cadherin 11)
- GAPDH (glyceraldehyde-3-phosphate dehydrogenase)
- SRGAP1 (SLIT-ROBO Rho GTPase activating protein 1)
- DGKD (diacylglycerol kinase delta)
- SEC31A (SEC31 homolog A, COPII component)
- GBE1 (1,4-alpha-glucan branching enzyme 1)
- TBC1D22A (TBC1 domain family member 22A)
- PARD3 (par-3 family cell polarity regulator)
- TIMP3 (TIMP metallopeptidase inhibitor 3)
- VIM (vimentin)
- ZMYND8 (zinc finger MYND-type containing 8)
- ERC2 (ELKS/RAB6-interacting/CAST family member 2)
- AKAP13 (A-kinase anchoring protein 13)
- VMP1 (vacuole membrane protein 1)
- SLC38A2 (solute carrier family 38 member 2)
- PDLIM5 (PDZ and LIM domain 5)
- MCL1 (MCL1 apoptosis regulator, BCL2 family member)
- MYCBP2 (MYC binding protein 2)
- FBXW7 (F-box and WD repeat domain containing 7)
- CTNNA1 (catenin alpha 1)
- IRF2BP2 (interferon regulatory factor 2 binding protein 2)
- ANKRD17 (ankyrin repeat domain 17)
- LRBA (LPS responsive beige-like anchor protein)
- NDRG1 (N-myc downstream regulated 1)
- EXT1 (exostosin glycosyltransferase 1)
- FTH1 (ferritin heavy chain 1)
- APLP2 (amyloid beta precursor like protein 2)
- ERRFI1 (ERBB receptor feedback inhibitor 1)
- IGFBP3 (insulin like growth factor binding protein 3)
- USP15 (ubiquitin specific peptidase 15)
- INTS6 (integrator complex subunit 6)
- HDLBP (high density lipoprotein binding protein)
- ZBTB20 (zinc finger and BTB domain containing 20)
- CDC42BPA (CDC42 binding protein kinase alpha)

Gene set: Bexarotene_NCI-H596
Bexarotene perturbation in NCI-H596 cell line (Tahoe Therapeutics)
